BRD-K94012289_OSI-027_MDAMB231_24_h_10_um
Homo sapiens, Harmonizome dataset LINCS L1000 CMAP Signatures of Differentially Expressed Genes for Small Molecules

Set type: small molecule perturbation
Association: gene-small molecule associations by differential expression of gene following small molecule perturbation
Measurement: gene expression by L1000 assay

Increased expression (70):
MMP11, MVP, MAFF, LTBP2, LAMC2, MAGEA3, LXN, PTGS2, AHNAK2, ANGPT1, PDGFRL, TM4SF1, HBP1, SEMA3B, PIK3C2B, IGBP1, COL10A1, SULT1C2, IRS2, FABP4, PLAT, RALGDS, SQSTM1, GRN, SH3BP5,
GPRC5B, MAGEA6, MDK, GPX3, RB1CC1, C1S, SFRP4, LDLR, TFPI, KLHL24, SOD2, IRS1, PIK3IP1, VNN1, ITPR3, SSPN, OSBPL9, ANXA4, GBP2, MME, MMP1, MFAP5, VAT1, ENPP1, BCAS3,
HMGCS1, WIPI1, TPP1, MAGEA12, AGR2, WDR45, SULT1A1, ITGBL1, INHBA, CD55, ASAH1, PLA1A, TCEAL4, 1060P11.3, MT1X, CCNG2, GPNMB, TSPAN4, MAGED2, SLC16A6

Decreased expression (63):
- AK2 (adenylate kinase 2)
- BIRC5 (baculoviral IAP repeat containing 5)
- CCNA2 (cyclin A2)
- CCR2 (C-C motif chemokine receptor 2)
- CDC25A (cell division cycle 25A)
- CDC7 (cell division cycle 7)
- CENPU (centromere protein U)
- CTPS1 (CTP synthase 1)
- CTSC (cathepsin C)
- DNMT1 (DNA methyltransferase 1)
- DTL (denticleless E3 ubiquitin protein ligase adapter)
- ENO1 (enolase 1)
- EZH2 (enhancer of zeste 2 polycomb repressive complex 2 subunit)
- FEN1 (flap structure-specific endonuclease 1)
- FOXM1 (forkhead box M1)
- GINS1 (GINS complex subunit 1)
- GINS2 (GINS complex subunit 2)
- GPI (glucose-6-phosphate isomerase)
- HAT1 (histone acetyltransferase 1)
- HNRNPAB (heterogeneous nuclear ribonucleoprotein A/B)
- HSPA14 (heat shock protein family A (Hsp70) member 14)
- ICMT (isoprenylcysteine carboxyl methyltransferase)
- IGFBP2 (insulin like growth factor binding protein 2)
- ITGAE (integrin subunit alpha E)
- KIF20A (kinesin family member 20A)
- KRT4 (keratin 4)
- LMNB1 (lamin B1)
- LMNB2 (lamin B2)
- LTF (lactotransferrin)
- MCM10 (minichromosome maintenance 10 replication initiation factor)
- MCM3 (minichromosome maintenance complex component 3)
- MCM4 (minichromosome maintenance complex component 4)
- MCM6 (minichromosome maintenance complex component 6)
- MELK (maternal embryonic leucine zipper kinase)
- MEX3D (mex-3 RNA binding family member D)
- MMP9 (matrix metallopeptidase 9)
- MYBL2 (MYB proto-oncogene like 2)
- MYCBP (MYC binding protein)
- NIBAN1 (niban apoptosis regulator 1)
- NUSAP1 (nucleolar and spindle associated protein 1)
- PARP2 (poly(ADP-ribose) polymerase 2)
- PCNA (proliferating cell nuclear antigen)
- PGAM1 (phosphoglycerate mutase 1)
- PGK1 (phosphoglycerate kinase 1)
- PLOD2 (procollagen-lysine,2-oxoglutarate 5-dioxygenase 2)
- POLE2 (DNA polymerase epsilon 2, accessory subunit)
- PRC1 (protein regulator of cytokinesis 1)
- RACGAP1 (Rac GTPase activating protein 1)
- RAD23B (RAD23 nucleotide excision repair protein B)
- RAD51AP1 (RAD51 associated protein 1)
- RFC2 (replication factor C subunit 2)
- RRM1 (ribonucleotide reductase catalytic subunit M1)
- RRM2 (ribonucleotide reductase regulatory subunit M2)
- S100A8 (S100 calcium binding protein A8)
- SCGB2A2 (secretoglobin family 2A member 2)
- SHB (SH2 domain containing adaptor protein B)
- SLC16A3 (solute carrier family 16 member 3)
- SNRPB (small nuclear ribonucleoprotein polypeptides B and B1)
- TGFBI (transforming growth factor beta induced)
- TMPO (thymopoietin)
- TNC (tenascin C)
- TPI1 (triosephosphate isomerase 1)
- ZWINT (ZW10 interacting kinetochore protein)
